Organism: Homo sapiens
Source: Harmonizome dataset NIBR DRUG-seq U2OS MoA Box Gene Expression Profiles
Set type: drug perturbation
Association: gene-drug perturbation associations by differential expression of gene following drug perturbation
Measurement: gene expression by RNA-seq

Increased expression (4):
EIF4E2, TRAP1, TNRC18, MYL6

Gene set: BB-29-VD14_0.1uM
Dose=0.1uM, N-(4-bromo-2,6-dimethylphenyl)hexanamide, Voltage-Gated K(V) 7.2 (KCNQ2) Channel Activators targeting KCNQ2, KCNQ3 (Novartis, 3601868)
Link: https://pubchem.ncbi.nlm.nih.gov/compound/3601868
